# Transcriptional Quiescent Muscle Vivo GSE97399 6

Organism: Mus musculus
Source: Enrichr library RNAseq Automatic GEO Signatures Mouse
Set type: genes differentially expressed between conditions of a GEO RNA-seq study

Up-regulated or higher (250):
1600014C10Rik, Aamdc, Abcd2, Acacb, Acad12, Aco2, Acsl1, Adi1, Adrb3, Aebp1, Agl, Agpat2, Alad, Alpk3, Amot, Amotl1, Amy1, Ap5s1, Apool, Aqp4, Art3, Asph, Atg4a, Atg9a, Atp1a2,
Atp1b2, Atp5f1e, Atp5me, Atp5mg, Atp5mk, Atp6v1d, Atp6v1g1, Bsg, C2cd2, Cacna2d1, Cacng1, Camk2g, Cd24a, Cd99l2, Cdo1, Cebpzos, Cep20, Ces1d, Cfd, Cgrrf1, Chchd1, Churc1, Cidec, Cisd3, Clcn1,
Clcn3, Coa3, Commd5, Coq3, Cox6b1, Cox6c, Cox7a2, Coxfa4, Cpa3, Cpe, Cpox, Cpt1b, Cpt2, Crot, Ctsd, Cyp27a1, Dbi, Dcun1d2, Ddo, Ddx3y, Dennd4b, Dgat2, Dhrs7b, Dnajc15, Dnase1l1,
Dpep1, Echs1, Eef2k, Eepd1, Egf, Ehbp1l1, Eif2s3y, Emc2, Emc4, Enpp4, Ephx2, Extl1, F830016B08Rik, Fam131a, Fam174a, Fbp2, Fez2, Fh1, Fhip1a, Fhod3, Fmc1, Fxr1, Fxyd1, Fyco1, Gfm2,
Ghr, GM15440, Gm4841, Golga4, Gpcpd1, Gpd2, Gprc5c, Gstm2, H1f2, H2ac19, Hadhb, Herc3, Higd2a, Hint2, Hp, Hrc, Hspb2, Kif1b, Klhl8, Lamtor4, Lamtor5, Macrod2, Mapk12, Mettl21c, Mgst1,
Mgst3, Mical2, Mipep, Mmd, Mpi, Mpp3, Mrpl1, Mrpl14, Mrpl22, Mrpl33, Mrpl41, Mrpl53, Mrps18c, Msrb1, Mtln, Myadml2, Mybph, Myh7, Myl3, Mylk4, Nampt, Narf, Ndufa1, Ndufa11, Ndufa2,
Ndufa3, Ndufaf6, Ndufb2, Ndufb3, Ndufb4, Ndufb4c, Ndufs2, Ndufs4, Ndufs5, Neb, Nexn, Nqo1, Nudt7, Ociad2, Oma1, Or52m1, Pam16l, Parm1, Pck1, Pcmt1, Pcx, Pdhx, Pdlim5, Phka1, Phkb,
Plcd4, Plin1, Pnpla3, Pon3, Ppip5k1, Ppm1l, Ppp2r3a, Ppp3r1, Ppt2, Prss23, Prxl2a, Psma6, Pstk, Rabep2, Rdh14, Rmdn1, Rnf128, Rtn2, Rtn4, Ryr1, S100a1, Sar1b, Sccpdh, Scn4b, Sdhaf4,
Sel1l3, Sema3c, Serpina3b, Serpinb6a, Slc16a3, Slc2a4, Slc33a2, Slc36a2, Slc41a3, Slc44a2, Smpdl3a, Snrnp27, Sox6, Spg7, Sptb, St3gal6, Stim1, Svil, Syngr2, Synm, Sypl1, Tars3, Tcta, Tecr, Thrsp,
Tigar, Timm10b, Tm2d1, Tmem109, Tmem242, Tmem38b, Tmem94, Tmub1, Tmx2, Tnk2, Tnnc1, Tnnt1, Trim55, Tspan8, Ttc33, Ttll7, Ttn, Ubl7, Ubr3, Unc45b, Uqcc1, Wfdc1, Xtbd1, Zfp467, Zfp708

Down-regulated or lower (250):
Olfml2b, Jdp2, Acta2, Trip6, Pxdc1, Litaf, Rbm15b, Fosl2, Nfkb2, Heyl, Plk3, Itpkc, Hmcn2, Hspa1b, Ptpn23, Tmem51, Pdpn, Mxra7, Scn5a, Zc3h12a, Lmnb2, Map4k4, Tpst1, Ypel4, Junb,
Rnf122, B4galt5, Sgms2, Dusp5, Gem, Runx1, Bambi, Has1, Heca, Phlda1, Ier5, Nckap5l, Ccnl1, Nfat5, Map2, Spats2l, Baiap2, Emp1, Dot1l, Rbm12, Cmip, Sulf1, Cdr2l, Gm15666, Dnajb1,
Rhoj, Pdlim4, Frmd6, Clip3, Erf, Sowahc, Spry1, Stx11, Nsd3, Clcn5, Sdc4, Arl4d, Ntn4, Megf10, Sfpq, Iqsec3, Rgs4, Vcam1, Purb, Selenon, Pi4k2b, Ret, Myc, Zbtb21, Klf6,
Gm13889, Notch1, Clcf1, Zfp704, Sema6a, Pkd1, Spred1, Upp1, Armcx2, Errfi1, Socs3, Gpsm1, Adamts4, Osmr, Smc1a, Spry4, Tagln2, Kdm6b, Chodl, Irf8, Pvr, Bdkrb1, Adgra2, Nav1, Gprc5a,
Robo1, Ptbp1, Nfkb1, Erdr1x, Wsb1, Pgm1, Ppp1r12c, Iqgap2, Ahr, Klf7, Ugcg, Itih5, Tnfaip6, Nfatc2, Safb2, Pde12, Prox1, Bcl3, Fndc4, Lmbr1l, Arid5b, Fbxo33, Bmp1, Col16a1, Ndrg1,
Calcr, Irs2, Hsp90aa1, Sik1, Wtip, Birc3, Medag, Relb, Unc45a, Zfp36, Btg1, Tnip2, Fgfr4, Tubb6, Dtx4, Smo, Tshz3, Plekhg2, Fxyd6, Myd88, Slc43a3, Ier2, Mtcl2, Sox11, Sntb2,
Iqgap1, Sptan1, Arl13b, Rnf19b, Rrbp1, Ripk1, Prkx, Nfkbiz, Ptpn12, Baz1a, Cxcl1, Ankrd29, Clstn1, Brd2, Hey1, Mdfic, Zfp948, Fosb, Sertad1, Fosl1, Maff, Adarb1, Smim3, Coq10b, Wwtr1,
Mest, Plekho2, Hid1, Id3, Atf3, Ntn5, Slco2a1, Zfp36l2, Rbms3, Fndc3c1, Flna, Ncoa1, Ppp2cb, Klf4, Creb5, Msc, Nsmf, Pakap, Emp2, Arhgap28, Asap3, Notch3, Elf4, Ski, Ptma,
Nherf1, Sphk1, Tanc2, Gli2, Mbd2, Arhgap23, Coq8b, Col5a1, Rybp, Rbbp8, Cald1, Ckap4, Psd, Nfkbia, Sytl2, Ror1, Clmn, Rab20, Pde1c, Kirrel1, Marcks, Csrnp1, Egr2, Plxnd1, Gna12,
Pax7, Ccn2, Jmjd1c, Bex3, F2r, Pold4, Ikzf4, Pmepa1, Tnfrsf1a, Adamts10, Sbno2, Socs1, Drp2, Il4ra, Ttpal, Samd4b, Nectin2, Git1, Zfp36l1, Fam193b, Ncald, Edn3, Nedd9, Cttnbp2nl, Marcksl1

Study: GSE97399
